LJP005 HS578T 24H-PD-184352-0.12
Homo sapiens, Enrichr library LINCS L1000 Chem Pert

Set type: genes differentially expressed after treatment with a drug or compound
Resource: https://clue.io/

Up-regulated or higher (50):
H2AC6, G0S2, KRT8, SYNGR3, ITGAV, SIK1, ATP1B1, IGKC, PIEZO2, CEACAM6, RHOBTB3, TBX2, SLC1A1, EGFL6, TSC22D3, TNS1, ATF3, CD163, IGKV1-5, RAB6A, SLC16A1, PDIA5, S100A10, DDX17, SULT1A2,
CRISPLD2, NOL3, S100A9, EFNB2, KAT6B, GPX3, DHCR24, SC5D, SULT1A1, CADM1, TCIM, ANXA3, SELENOP, LAMB2, GSTM3, FLRT3, EPHB2, P4HA1, MMP12, FTH1, C1QB, ACKR3, RPS4Y1, CLC, DNAJB2

Down-regulated or lower (76):
AKAP7, ANPEP, APOD, ATAD2, BAZ1B, BRCA1, CCNF, CDC25A, CDC6, CDCA4, DKK1, DTL, EGR1, ENC1, ESR1, EXO1, FABP7, FAM3C, FANCI, FEN1, FOSL1, FOXM1, GABRP, GINS1, HIRA,
HS3ST1, HSP90AB1, HSPA8, HSPD1, JADE2, LIG1, LMNB1, MAFF, MAP4K4, MCM3, MCM5, MELK, MMP14, MYBL1, NDRG2, NEK2, NEMP1, NPTX2, NT5E, ORC6, PARP2, PCLAF, PCNA, PHLDA1, POLE2,
PON3, PRC1, PRPF4, PSPH, PTPRO, RAD51AP1, RANBP1, RFC2, RFC3, RFC4, RNASEH2A, RRM1, RRM2, SERPINE2, SNX10, SOX9, SRSF6, STEAP1, STX1A, SUV39H1, TMEM158, TYMS, UBE2C, UNG, XIST,
ZWINT
